Organism: Mus musculus
Source: Enrichr library HDSigDB Mouse 2021
Set type: gene signatures collected for Huntington's disease research
Resource: https://www.hdinhd.org/

Genes (566):
Pde1b Esf1 Dhx36 Rsf1 Parp12 Inka2 Pole Abca1 Phf14 Slc35f4 Zbtb25 Cul4b Slitrk4 Coro2a Pcdh15 Pcdh10 Lss Gria2 Spopl Slitrk2 Ankrd6 Trhde Chm Sorcs1 Chic1
Fancm Cecr2 Rps6kb1 Smoc1 Rnmt Klhl12 Rab36 Rnaseh2b Rnf217 Dtx4 Aox1 Brinp3 Dennd1a Exoc2 Ppig Baz2b Cadps2 Zfp92 Phldb2 Ints6 Cnot12 Armc8 Plxdc2 Tunar Robo1
Pank3 Gpr22 Tbc1d15 Syncrip Mab21l2 Plod2 Zic3 Cdyl Col25a1 Parva Eif2ak4 Diaph2 Wdr43 Syndig1l Asxl2 Iqsec2 Adgrb2 Wdr33 Dach2 Cntn1 Atf7ip Aco1 Pald1 Tmem144 Usp25
Pbrm1 Ulk2 Nup160 Cdh8 Cspg5 Ldlr Cntnap2 Scrn1 Prr15 Klhl24 Rtl9 Slc13a5 Rims3 Erbb4 Frem1 Iws1 Adcyap1r1 Dock7 Tfdp2 Pms1 Csrnp3 Lin7c Itgb8 Ark2c Coro7
Zmym2 Vps50 St18 Fxyd6 Nfib Tent4b Dcaf7 Erap1 Wdr6 Napb Nlgn1 Uggt2 Csmd3 Grik2 Celf2 Fbxo10 Rras2 Fmr1 Hpcal4 Fat1 Slc2a9 Gprin1 Rrbp1 Rasa4 Add1
Ano5 Cflar Mapre1 Tmem170b Itga4 Unc13c Parp11 Rbm26 Slk Gpm6a Heca Dpp10 Efhc1 Glis2 Myt1l Sun1 Il17rd Tmx4 Radil Dck Slc4a7 Ptprc Tbcel Gprasp2 Epc2
Eml6 Man2a1 Oxtr Agl Rnd3 Syn2 Map9 Oxr1 Prkaa2 Smoc2 Capn5 Serinc1 Skil Ptprn2 Syt4 Klhdc10 Ngfr Disp2 Gtf2ird1 Rassf8 Ago1 Cwf19l2 Fstl5 Ak7 Ttc14
Nalcn Tpbg Pfpl Zscan18 Kdm5a Lpcat1 Magi2 Plxna2 Dclk2 Large2 Pgm2l1 Gprin3 Map3k2 Rassf5 Nol4l Nrip1 Kcnq5 Scai Mpped2 Atp2b1 Afap1 Clec7a Parn Rasgef1a Rnf38
Zfta Dnah10 Nkd1 Myef2l Igfbp4 Abca5 Akap12 Sox4 Crmp1 Prex2 Kctd8 Cul5 S100pbp Chpt1 Zgrf1 Maml3 Tox3 Ptbp3 Btbd8 Tnik Dock3 Lcorl Lhfpl2 Senp7 Me3
Cyb5b Tnc Utrn Cidea Smurf1 Usp11 Plekha1 Thsd4 Rps6ka5 Nsg2 E2f3 Epha8 Mcm9 Ppl Tet2 Ppp1r14c Cacna2d4 Nol4 Ptpn3 Ttc28 Pde3b Itgax Ica1l Fam13a Mgat4a
Ubxn7 Cc2d2a Psme1 Trpm7 Tro Exoc1 Cdyl2 Gca Cacna2d1 Tmem131l Alg6 Chrna7 Zfhx4 Lsamp Cdkl1 Gprasp1 Rims2 Dnah1 Snca Sema5a Tapt1 Necab1 Sfrp4 Erlec1 Nav3
Pard6g Fam163b Cdh15 Lrtm2 Dock11 Tbc1d16 Top2b Sh3glb1 Suco Avl9 Galntl6 Rundc3b Zc3h13 Rapgef1 Col19a1 Ncald Clmp Lrrc4c Spata18 Phf3 Hspa13 Rabgap1l Zmpste24 Mmp16 Inpp4b
Sobp Tmem132e Mb21d2 Nucb2 Mbtps2 Arid4b Usp6nl Vma21 Cert1 Lrrtm2 Cgn Mbd5 Magee1 Agps Dlg1 Dsel Pdzrn4 Flrt3 Sema3a Copg2 Hif1a Fgf14 Trmt9b Ubr3 Slc7a8
Ebf1 Ankrd44 Aff1 Kat6b Tenm2 Iqgap2 Galnt11 Cacna1d Calb2 Cd46 Foxn2 Nyap2 Kidins220 Cask Zic5 Tnfrsf11b Bahcc1 Slc44a5 Cntrl Nrxn1 Prkab2 Peli2 Hook2 Atad5 Gdap1
Cpeb2 Utp15 Ppfia2 Erich3 Stam Tdrd6 Cntln Znrf2 Dock2 Foxj3 Relch Bmp5 Cdkl2 Pura Tle4 Ids Cdhr3 Ccdc112 Ube3a Alcam Lrig2 Smc3 Thoc2l Slc16a14 Ypel1
Glmn Map3k9 Sord Cetn3 Tigd2 Pde3a Plaa Angpt1 Arhgap18 Lgr4 Csnk1g3 Chd3 Aacs Gpr155 Wdr19 Homez Sfxn1 Muc15 Pcdh11x Fchsd2 Spata13 Elovl2 Cul4a Myt1 Nexmif
Rap1gap2 Pnpla8 Fbxl17 Fam135a Ddx46 Plk2 Nectin1 Lpl Fam184b Col17a1 Nectin3 Adgrb3 Col6a6 Pax6 Armcx2 Nhlh2 Sdc2 Armcx4 Plcxd2 Spata31f3 Igsf10 Bbx Phactr1 Hook1 Trim24
Lcp1 Purb Arhgef40 Fam117b B3gat2 Ern1 Sertad2 Fndc3a Mdga1 Rnf103 Rin2 Fhod3 Ate1 Kcnd3 Cadm2 Polr2a Cybb Cip2a Prrg3 Ccnjl Bclaf1 Syt1 Adamts18 Peli1 Cdc14b
Atp6v1a Ablim3 Pnma3 Rel Hhip Synj2 Tcf4 Itpr2 Gabrg2 Carf Plppr4 Rhof Slitrk3 Pcdhb19 Rbm3 Ywhab Dgat2 Gpr85 Epm2a Brpf3 Fem1a Pla2g4e Isoc1 Fnip1 Nxn
Trip4 Fig4 Satb1 Hs6st2 Gng2 Pfkfb2 Eya4 Marcks Prom1 Nsf Guf1 Tceal8 Pik3cd Tgfbr3 Xrn1 Ano3 Chd4 Ahi1 Trim33 Sp3 Adamts6 Ncam2 Bcorl1 Fut10 Slc6a15
Spast Zfx Arsb Kcnab1 Kcnb2 Ss18l1 Abcb10 Nup210 Il1rapl1 Col12a1 Ppp4r2 Gpalpp1 Serping1 Timp2 Zfpm2 Brca2 Nucleolin Kcna3 Ogfrl1 Dcaf12l1 Otx2 Rad21 Map3k7 Nova2 Blm
Atrx Spon1 Stk3 Armcx1 Tnfrsf19 Gpr176 Epb41l4b Cyb5r2 Capza2 Rgs17 Ctdspl2 Cd2ap Mbtd1 Hsd17b7 Uvssa Rgs9 Jazf1 Dync1i1 Helb Lrp1b Rc3h1 Clcn3 Tcaf1 Cep70 Sema3e
Slc39a6 Slc9a9 Pdpn Ankrd50 Fat4 Mctp1 Nucks1 Erc2 Abcd2 Mms22l Gng4 Synpr Itgav Gpr158 Proser2 Osbpl9

Set: Up-regulated Genes In Cerebellum Of 10 Mon HD Q140 Mice Vs Q20 GSE78270
Study: GSE78270
